Volasertib_Hs 766T
Homo sapiens, Harmonizome dataset Tahoe Therapeutics Tahoe 100M Perturbation Atlas

Volasertib perturbation in Hs 766T cell line (Tahoe Therapeutics)

Set type: drug perturbation
Association: gene-drug perturbation associations by differential expression of gene following drug perturbation
Measurement: gene expression by RNA-seq

Increased expression (100):
- LMO7 (LIM domain 7)
- INTS6 (integrator complex subunit 6)
- SLC35F3 (solute carrier family 35 member F3)
- NFATC2 (nuclear factor of activated T cells 2)
- PDE4D (phosphodiesterase 4D)
- B2M (beta-2-microglobulin)
- PALM2AKAP2 (PALM2 and AKAP2 fusion)
- HIVEP2 (HIVEP zinc finger 2)
- EXT1 (exostosin glycosyltransferase 1)
- PDLIM5 (PDZ and LIM domain 5)
- ZSWIM6 (zinc finger SWIM-type containing 6)
- CD44 (CD44 molecule (IN blood group))
- PTK2 (protein tyrosine kinase 2)
- SIK3 (SIK family kinase 3)
- MBNL1 (muscleblind like splicing regulator 1)
- RASAL2 (RAS protein activator like 2)
- IL1RAPL1 (interleukin 1 receptor accessory protein like 1)
- FNDC3B (fibronectin type III domain containing 3B)
- LRRFIP1 (LRR binding FLII interacting protein 1)
- GBE1 (1,4-alpha-glucan branching enzyme 1)
- GRB10 (growth factor receptor bound protein 10)
- RABGAP1L (RAB GTPase activating protein 1 like)
- VCL (vinculin)
- RABGEF1 (RAB guanine nucleotide exchange factor 1)
- ASPH (aspartate beta-hydroxylase)
- ANKRD28 (ankyrin repeat domain 28)
- AKAP13 (A-kinase anchoring protein 13)
- ABTB2 (ankyrin repeat and BTB domain containing 2)
- EFNA5 (ephrin A5)
- KCNMA1 (potassium calcium-activated channel subfamily M alpha 1)
- FNIP1 (folliculin interacting protein 1)
- MBNL2 (muscleblind like splicing regulator 2)
- HSP90AB1 (heat shock protein 90 alpha family class B member 1)
- HERC4 (HECT and RLD domain containing E3 ubiquitin protein ligase 4)
- JMJD1C (jumonji domain containing 1C)
- BCAR3 (BCAR3 adaptor protein, NSP family member)
- ALCAM (activated leukocyte cell adhesion molecule)
- SLC12A2 (solute carrier family 12 member 2)
- ABL2 (ABL proto-oncogene 2, non-receptor tyrosine kinase)
- SEMA4A (semaphorin 4A)
- HDAC9 (histone deacetylase 9)
- RALY (RALY heterogeneous nuclear ribonucleoprotein)
- CAMK2D (calcium/calmodulin dependent protein kinase II delta)
- RFX2 (regulatory factor X2)
- SLC5A3 (solute carrier family 5 member 3)
- DIAPH1 (diaphanous related formin 1)
- TBC1D8 (TBC1 domain family member 8)
- RPS3 (ribosomal protein S3)
- ARIH1 (ariadne RBR E3 ubiquitin protein ligase 1)
- HSP90AA1 (heat shock protein 90 alpha family class A member 1)
- PICALM (phosphatidylinositol binding clathrin assembly protein)
- PRELID2 (PRELI domain containing 2)
- ANKRD11 (ankyrin repeat domain 11)
- DYRK1A (dual specificity tyrosine phosphorylation regulated kinase 1A)
- RCOR1 (REST corepressor 1)
- RPS8 (ribosomal protein S8)
- GPR176 (G protein-coupled receptor 176)
- TRIO (trio Rho guanine nucleotide exchange factor)
- APLP2 (amyloid beta precursor like protein 2)
- RPS12 (ribosomal protein S12)
- AMOTL1 (angiomotin like 1)
- CYSTM1 (cysteine rich transmembrane module containing 1)
- CLIC4 (CLIC family member 4)
- CSMD2 (CUB and Sushi multiple domains 2)
- RAD51B (RAD51 paralog B)
- TSC22D1 (TSC22 domain family member 1)
- EIF3A (eukaryotic translation initiation factor 3 subunit A)
- ASAP1 (ArfGAP with SH3 domain, ankyrin repeat and PH domain 1)
- CTBP2 (C-terminal binding protein 2)
- PITPNB (phosphatidylinositol transfer protein beta)
- CRIM1 (cysteine rich transmembrane BMP regulator 1)
- HMGA2 (high mobility group AT-hook 2)
- RPS17 (ribosomal protein S17)
- SQSTM1 (sequestosome 1)
- FTH1 (ferritin heavy chain 1)
- NAV2 (neuron navigator 2)
- SLCO1B3-SLCO1B7 (SLCO1B3-SLCO1B7 readthrough)
- RPL37 (ribosomal protein L37)
- FAM107B (family with sequence similarity 107 member B)
- NHS (NHS actin remodeling regulator)
- GNB1 (G protein subunit beta 1)
- PELI2 (pellino E3 ubiquitin protein ligase family member 2)
- PLXNA2 (plexin A2)
- RNF217 (ring finger protein 217)
- NRIP1 (nuclear receptor interacting protein 1)
- AGO2 (argonaute RISC catalytic component 2)
- HIVEP3 (HIVEP zinc finger 3)
- DST (dystonin)
- RAB7A (RAB7A, member RAS oncogene family)
- SOD2 (superoxide dismutase 2)
- PMM2 (phosphomannomutase 2)
- SCD (stearoyl-CoA desaturase)
- GOLGB1 (golgin B1)
- SPIDR (scaffold protein involved in DNA repair)
- PEAK1 (pseudopodium enriched atypical kinase 1)
- CAMK1D (calcium/calmodulin dependent protein kinase ID)
- RAI14 (retinoic acid induced 14)
- PABPC1 (poly(A) binding protein cytoplasmic 1)
- ATP2B1 (ATPase plasma membrane Ca2+ transporting 1)
- DOCK5 (dedicator of cytokinesis 5)

Decreased expression (100):
NDRG1 TIMP3 FLNB NAMPT CLU CAV1 GPRC5A CUL4B PTMA POTEF DHRS3 CEMIP SULF1 NUCKS1 IGF2 SEMA4B PLAT ZMYND8 KMT2E AHNAK PODXL BCL2L1 LOC112694756 ANLN H1-0
GOLGA4 DDX60L HSP90B1 ITCH GAPDH STC1 FN1 COL17A1 RIN2 RBM39 HSPA5 HSD17B2 PGK1 SAMD9 EFHD2 MINDY2 OGA PDGFB BZW1 NPEPPS RIOK3 XPO1 RICTOR ARL6IP1 GNAS
IFI16 PLAC8 MARCKS CD99 TPX2 ITGB1 KDM3A SERINC3 TAGLN2 S100A2 ARFGEF2 C4BPB PDLIM1 LMNA PPDPF CANX IBTK ERO1A TNFRSF10D KDM6A POLR2A LMAN1 PARP4 UGCG MEF2A
PKM KRT17 CAPZA1 S100A4 MYH9 FOSL1 TM4SF1 AFAP1 ITGA3 TPM4 SERPINB1 YBX3 CD59 BRWD3 KCTD9 ZNF292 ZFR ERGIC1 RPS2 TOP2A ITGA2 SLC25A37 RPLP1 MYL12B ARPC1B
